Organism: Homo sapiens
Source: CM4AI KOLF21J CRISPRi Gene Perturbation Atlas, Harmonizome

Up-regulated genes (241):
ABHD5, ABRA, ACAD8, ADGRE1, ADH1A, ADH1B, AGXT2, AICDA, AKR1B15, ALDH8A1, ALLC, ANXA10, APOL3, ARMS2, ATOH1, ATOH7, ATP5F1B, BCAS1, BEX1, BIN2, BMP8A, C12orf71, C4orf46, C6orf118, CACNG1,
CALR, CBX1, CCDC166, CCNA1, CCR6, CD300E, CD48, CD6, CDC42EP1, CERKL, CES5A, CFAP100, CFAP97D2, CGB7, CH25H, CHST5, CIMIP4, CITED4, COLEC10, CRYAA, CSTA, CTAGE4, CYP2C19, CYS1, DDC,
DEFB131B, DES, DGKG, DLL4, DNAL1, DNMT1, DPPA3, DUSP15, E2F2, EAF1, EEF1G, EPCIP, EPM2AIP1, ERICH3, ERVFRD-1, F11, F2R, FAM221B, FAM240C, FAM25G, FAM81B, FER1L6, FGF7, FKBP1C, FRG2C,
FZD1, GDF11, GDI1, GJB3, GLYATL1B, GMFG, GPATCH1, GPKOW, GPR85, GREM1, GRIA2, GRK5, H1-6, H2BW1, H3-7, H4C14, HAL, HBB, HERC4, HES2, HHLA2, HNRNPUL1, HSD17B6, IGHMBP2, IL13,
IL1RAPL2, IWS1, JAML, KAZALD1, KCNK3, KCNMB3, KIF27, KLHL33, KYNU, LGALS2, LHX2, LILRA6, LIPN, LIX1, MAP3K5, MAPK15, MAS1, MAVS, MCAM, MCHR1, MCOLN2, MEIKIN, MILR1, MMP13, MON1B,
MPO, MRPL42, MRPL53, MSANTD5, MYF6, MYH8, MYO1A, MYO7B, MYOM3, MYOZ2, NAPSA, NCKAP1, NCKAP1L, NDUFV3, NEDD8, NFAM1, NNT, NPIPA3, NR0B1, NR2E1, NRIP2, NUP85, NUTM2F, ODAPH, OR51A7,
OR52N4, OR56A1, OR8G5, OTC, PADI1, PADI6, PAGE4, PAPSS1, PBRM1, PCDHB11, PECR, PIGZ, PIM1, PLOD1, PLXNB3, PMP2, PPBP, PRB1, PRKAB1, PRR23A, PTGDR2, PTH, PTPRH, PVRIG, PWWP3B,
RAI1, RAX, RFC3, RGPD5, RGS12, RNF115, RNF183, RNF8, ROPN1, RPL28, RPL41, RPL7A, RTP1, SCGN, SCN3A, SCNN1G, SEPTIN7, SFT2D3, SLC36A2, SLC46A2, SLC6A13, SNX27, SOWAHB, SPAAR, SPDYE6,
SPDYE8, ST8SIA4, SUPT20HL2, TACSTD2, TAS2R19, TBX21, TCN1, TECTB, TEX12, THRSP, THTPA, TIMM13, TMEM132E, TMEM276-ZFTRAF1, TMEM89, TMOD1, TMPRSS15, TNFRSF13B, TNFRSF4, TNFRSF9, TNS4, TP53BP2, TRHR, TRIM7, TRPC7,
TSGA10, TSPAN32, TTPA, TWIST1, UBE2L5, UBE2U, UGT2B4, USP26, VARS1, WDFY2, XKR7, XPOT, YOD1, ZBED6, ZBTB45, ZNF726

Silenced gene: ZNF606
